Organism: Homo sapiens
Source: Harmonizome dataset Tahoe Therapeutics Tahoe 100M Perturbation Atlas
Set type: drug perturbation
Association: gene-drug perturbation associations by differential expression of gene following drug perturbation
Measurement: gene expression by RNA-seq

Increased expression (100):
IGFBP3, EEF2, SEMA3C, CEP250, HNRNPH1, HILPDA, SET, TXNRD1, GIGYF2, SOD2, TPX2, MYH9, HNRNPU, SREK1, CALR, NUMA1, HNRNPA2B1, HNRNPC, SPTAN1, BRD2, MRE11, SQSTM1, NPM1, UBE2B, CHD1,
TOP2A, MAP3K20, ABTB2, RPL3, FLNA, GALNT2, CLIP1, HMMR, PPP1R15A, WDR70, DST, SYNE2, BRD8, RPL4, AARS1, SFPQ, SIK3, UBR4, ARIH1, ATP5F1B, PNN, STIP1, NFE2L1, PCM1, SLC7A11,
MTHFD1L, FUBP1, PTPRJ, POLR2A, MBNL2, EEF1A1, CHD3, RAD23B, SEPTIN2, RAB10, RACGAP1, PRRC2A, SSRP1, SRRM2, SRSF3, UBE2K, FOSL2, RAB3GAP1, ATF3, HNRNPA1, DENND4A, PPP6R3, WNK1, IGF1R, AGFG1,
HNRNPM, PABPC1, TOP2B, ARID1A, SUPT6H, DYNC2H1, SLC3A2, GPRC5A, SRCAP, TUBB, KAT6B, THRAP3, HMGB2, HEXIM1, HNRNPR, ANKRD36, TRIO, GGNBP2, CYCS, TCF7L2, CPNE1, TM9SF2, DNAJC5, KIF22, HSP90AB1

Decreased expression (100):
- FNDC3B (fibronectin type III domain containing 3B)
- GAPDH (glyceraldehyde-3-phosphate dehydrogenase)
- TMSB10 (thymosin beta 10)
- HSP90B1 (heat shock protein 90 beta family member 1)
- VIM (vimentin)
- HMGA2 (high mobility group AT-hook 2)
- ITGA2 (integrin subunit alpha 2)
- PALM2AKAP2 (PALM2 and AKAP2 fusion)
- TPT1 (tumor protein, translationally-controlled 1)
- MT2A (metallothionein 2A)
- ASPH (aspartate beta-hydroxylase)
- TM4SF1 (transmembrane 4 L six family member 1)
- ERRFI1 (ERBB receptor feedback inhibitor 1)
- PLOD2 (procollagen-lysine,2-oxoglutarate 5-dioxygenase 2)
- NT5E (5'-nucleotidase ecto)
- CD44 (CD44 molecule (IN blood group))
- PITPNC1 (phosphatidylinositol transfer protein cytoplasmic 1)
- ERO1A (endoplasmic reticulum oxidoreductase 1 alpha)
- BIRC3 (baculoviral IAP repeat containing 3)
- MACF1 (microtubule actin crosslinking factor 1)
- FMNL2 (formin like 2)
- ANGPTL4 (angiopoietin like 4)
- MCTP1 (multiple C2 and transmembrane domain containing 1)
- UACA (uveal autoantigen with coiled-coil domains and ankyrin repeats)
- CALM1 (calmodulin 1)
- FLNB (filamin B)
- SNX14 (sorting nexin 14)
- MAPKAP1 (MAPK associated protein 1)
- KCNMA1 (potassium calcium-activated channel subfamily M alpha 1)
- PPFIBP1 (PPFIB scaffold protein 1)
- LOC112694756 (uncharaterized LOC112694756)
- AHNAK (AHNAK nucleoprotein)
- EGR1 (early growth response 1)
- ERC2 (ELKS/RAB6-interacting/CAST family member 2)
- THSD4 (thrombospondin type 1 domain containing 4)
- NEDD4 (NEDD4 E3 ubiquitin protein ligase)
- HSPA5 (heat shock protein family A (Hsp70) member 5)
- SEMA3A (semaphorin 3A)
- IL1RAP (interleukin 1 receptor accessory protein)
- AGAP1 (ArfGAP with GTPase domain, ankyrin repeat and PH domain 1)
- FMN1 (formin 1)
- SVIL (supervillin)
- CDCP1 (CUB domain containing protein 1)
- SLC4A7 (solute carrier family 4 member 7)
- RBPJ (recombination signal binding protein for immunoglobulin kappa J region)
- SH3KBP1 (SH3 domain containing kinase binding protein 1)
- IER3 (immediate early response 3)
- SEMA4B (semaphorin 4B)
- AKT3 (AKT serine/threonine kinase 3)
- TAS2R14 (taste 2 receptor member 14)
- TBC1D8 (TBC1 domain family member 8)
- PBX3 (PBX homeobox 3)
- HSP90AA1 (heat shock protein 90 alpha family class A member 1)
- ZMYND8 (zinc finger MYND-type containing 8)
- DNER (delta/notch like EGF repeat containing)
- PCED1B (PC-esterase domain containing 1B)
- ATM (ATM serine/threonine kinase)
- BZW1 (basic leucine zipper and W2 domains 1)
- ARPC2 (actin related protein 2/3 complex subunit 2)
- ANO6 (anoctamin 6)
- ACTR2 (actin related protein 2)
- RPL35A (ribosomal protein L35a)
- PCNX4 (pecanex 4)
- DTNA (dystrobrevin alpha)
- ANKRD11 (ankyrin repeat domain 11)
- AKAP12 (A-kinase anchoring protein 12)
- NF1 (neurofibromin 1)
- OSMR (oncostatin M receptor)
- IGF2BP2 (insulin like growth factor 2 mRNA binding protein 2)
- PDGFA (platelet derived growth factor subunit A)
- PTPN12 (protein tyrosine phosphatase non-receptor type 12)
- SPAG9 (sperm associated antigen 9)
- PGK1 (phosphoglycerate kinase 1)
- POTEF (POTE ankyrin domain family member F)
- NPAS2 (neuronal PAS domain protein 2)
- SMURF2 (SMAD specific E3 ubiquitin protein ligase 2)
- FAM3C (FAM3 metabolism regulating signaling molecule C)
- DCBLD2 (discoidin, CUB and LCCL domain containing 2)
- MCL1 (MCL1 apoptosis regulator, BCL2 family member)
- NCEH1 (neutral cholesterol ester hydrolase 1)
- VCL (vinculin)
- AKAP13 (A-kinase anchoring protein 13)
- BRIP1 (BRCA1 interacting DNA helicase 1)
- ERCC6L2 (ERCC excision repair 6 like 2)
- ACER3 (alkaline ceramidase 3)
- PFN1 (profilin 1)
- ZFAND3 (zinc finger AN1-type containing 3)
- BIRC6 (baculoviral IAP repeat containing 6)
- SRGAP1 (SLIT-ROBO Rho GTPase activating protein 1)
- LRCH3 (leucine rich repeats and calponin homology domain containing 3)
- PDE4D (phosphodiesterase 4D)
- WWTR1 (WW domain containing transcription regulator 1)
- ATG7 (autophagy related 7)
- SASH1 (SAM and SH3 domain containing 1)
- ETV1 (ETS variant transcription factor 1)
- RABGEF1 (RAB guanine nucleotide exchange factor 1)
- SLC2A3 (solute carrier family 2 member 3)
- GLRX (glutaredoxin)
- ITGB1 (integrin subunit beta 1)
- UBE2E2 (ubiquitin conjugating enzyme E2 E2)

Gene set: Trametinib_SW 1271
Trametinib perturbation in SW 1271 cell line (Tahoe Therapeutics)
